Gene set: CPC004 HCC515 6H-amsacrine-10.0
Species: Homo sapiens
Database: Enrichr library LINCS L1000 Chem Pert
Set type: genes differentially expressed after treatment with a drug or compound
Resource: https://clue.io/

Up-regulated or higher (95):
- AASS (aminoadipate-semialdehyde synthase)
- ACRV1 (acrosomal vesicle protein 1)
- ADAM20 (ADAM metallopeptidase domain 20)
- ADCYAP1 (adenylate cyclase activating polypeptide 1)
- ADSL (adenylosuccinate lyase)
- AGO2 (argonaute RISC catalytic component 2)
- AKR1B1 (aldo-keto reductase family 1 member B)
- AMDHD2 (amidohydrolase domain containing 2)
- ANGPTL2 (angiopoietin like 2)
- ANKRA2 (ankyrin repeat family A member 2)
- APOE (apolipoprotein E)
- AQP1 (aquaporin 1 (Colton blood group))
- ARHGAP33 (Rho GTPase activating protein 33)
- ARHGEF3 (Rho guanine nucleotide exchange factor 3)
- BAP1 (BRCA1 associated deubiquitinase 1)
- BCLAF1 (BCL2 associated transcription factor 1)
- C11orf71 (chromosome 11 open reading frame 71)
- CACNB2 (calcium voltage-gated channel auxiliary subunit beta 2)
- CACNG4 (calcium voltage-gated channel auxiliary subunit gamma 4)
- CACNG5 (calcium voltage-gated channel auxiliary subunit gamma 5)
- CAPRIN1 (cell cycle associated protein 1)
- CARD8 (caspase recruitment domain family member 8)
- CBX3 (chromobox 3)
- CCDC170 (coiled-coil domain containing 170)
- CCDC59 (coiled-coil domain containing 59)
- CCL25 (C-C motif chemokine ligand 25)
- CCND2 (cyclin D2)
- CCR9 (C-C motif chemokine receptor 9)
- CD44 (CD44 molecule (IN blood group))
- CD80 (CD80 molecule)
- CDC27 (cell division cycle 27)
- CFH (complement factor H)
- CHD8 (chromodomain helicase DNA binding protein 8)
- CHMP1B (charged multivesicular body protein 1B)
- CLDN7 (claudin 7)
- CNPPD1 (cyclin Pas1/PHO80 domain containing 1)
- COPZ2 (coat protein complex I subunit zeta 2)
- CTNND1 (catenin delta 1)
- DKFZP434A062 (uncharacterized LOC26102)
- DPM2 (dolichyl-phosphate mannosyltransferase subunit 2, regulatory)
- EED (embryonic ectoderm development)
- EGFR (epidermal growth factor receptor)
- ELF5 (E74 like ETS transcription factor 5)
- ENTPD4 (ectonucleoside triphosphate diphosphohydrolase 4)
- EPB41L1 (erythrocyte membrane protein band 4.1 like 1)
- ESR1 (estrogen receptor 1)
- FAM13B (family with sequence similarity 13 member B)
- FBXL12 (F-box and leucine rich repeat protein 12)
- FGF14 (fibroblast growth factor 14)
- GLP2R (glucagon like peptide 2 receptor)
- GTF2E2 (general transcription factor IIE subunit 2)
- GZMA (granzyme A)
- GZMH (granzyme H)
- HAX1 (HCLS1 associated protein X-1)
- HLF (HLF transcription factor, PAR bZIP family member)
- HNF4G (hepatocyte nuclear factor 4 gamma)
- HNRNPL (heterogeneous nuclear ribonucleoprotein L)
- HOMER2 (homer scaffold protein 2)
- HUS1 (HUS1 checkpoint clamp component)
- HYMAI (hydatidiform mole associated and imprinted)
- IGFBP1 (insulin like growth factor binding protein 1)
- IL13RA1 (interleukin 13 receptor subunit alpha 1)
- ITM2B (integral membrane protein 2B)
- ITPR1 (inositol 1,4,5-trisphosphate receptor type 1)
- JPT2 (Jupiter microtubule associated homolog 2)
- KCNJ12 (potassium inwardly rectifying channel subfamily J member 12)
- KDM4A (lysine demethylase 4A)
- KIF18B (kinesin family member 18B)
- KIFBP (kinesin family binding protein)
- KLRC3 (killer cell lectin like receptor C3)
- KXD1 (KxDL motif containing 1)
- LAP3 (leucine aminopeptidase 3)
- LMO4 (LIM domain only 4)
- MYCBP2 (MYC binding protein 2)
- NIT1 (nitrilase 1)
- NPM1 (nucleophosmin 1)
- NUP133 (nucleoporin 133)
- OXA1L (OXA1L mitochondrial inner membrane insertase)
- PHKB (phosphorylase kinase regulatory subunit beta)
- PIN1P1 (peptidylprolyl cis/trans isomerase, NIMA-interacting 1 pseudogene 1)
- PKP3 (plakophilin 3)
- PRCP (prolylcarboxypeptidase)
- PTPRF (protein tyrosine phosphatase receptor type F)
- RAD50 (RAD50 double strand break repair protein)
- RAD9A (RAD9 checkpoint clamp component A)
- SH3BP5 (SH3 domain binding protein 5)
- SND1-IT1 (SND1 intronic transcript 1)
- SRCAP (Snf2 related CREBBP activator protein)
- SYK (spleen associated tyrosine kinase)
- TAF1A (TATA-box binding protein associated factor, RNA polymerase I subunit A)
- TRPM3 (transient receptor potential cation channel subfamily M member 3)
- UBQLN2 (ubiquilin 2)
- UTP14A (UTP14A small subunit processome component)
- ZMIZ1 (zinc finger MIZ-type containing 1)
- ZWINT (ZW10 interacting kinetochore protein)

Down-regulated or lower (82):
- CLN3 (CLN3 lysosomal/endosomal transmembrane protein, battenin)
- ACSBG1 (acyl-CoA synthetase bubblegum family member 1)
- GLRX (glutaredoxin)
- RENBP (renin binding protein)
- EHMT1 (euchromatic histone lysine methyltransferase 1)
- ERG28 (ergosterol biosynthesis 28 homolog)
- ABHD2 (abhydrolase domain containing 2, acylglycerol lipase)
- CRYGB (crystallin gamma B)
- FAM50A (family with sequence similarity 50 member A)
- CRY2 (cryptochrome circadian regulator 2)
- CD82 (CD82 molecule)
- B3GALT1 (beta-1,3-galactosyltransferase 1)
- BNC2 (basonuclin zinc finger protein 2)
- ADD3 (adducin 3)
- PRUNE1 (prune exopolyphosphatase 1)
- NRSN2 (neurensin 2)
- TFDP1 (transcription factor Dp-1)
- CACNA1I (calcium voltage-gated channel subunit alpha1 I)
- PUS7L (pseudouridine synthase 7 like)
- ITSN2 (intersectin 2)
- COL8A1 (collagen type VIII alpha 1 chain)
- RRN3 (RNA polymerase I transcription factor RRN3)
- CHN2 (chimerin 2)
- CDK10 (cyclin dependent kinase 10)
- ATP6V0E1 (ATPase H+ transporting V0 subunit e1)
- ANKRD12 (ankyrin repeat domain 12)
- GSTZ1 (glutathione S-transferase zeta 1)
- CDH4 (cadherin 4)
- BLNK (B cell linker)
- MTCL1 (microtubule crosslinking factor 1)
- HOXA2 (homeobox A2)
- ITGB5 (integrin subunit beta 5)
- AOX1 (aldehyde oxidase 1)
- CACNB1 (calcium voltage-gated channel auxiliary subunit beta 1)
- KTN1 (kinectin 1)
- NRTN (neurturin)
- PUM2 (pumilio RNA binding family member 2)
- COPS7B (COP9 signalosome subunit 7B)
- ALOX5AP (arachidonate 5-lipoxygenase activating protein)
- CDC14B (cell division cycle 14B)
- HHEX (hematopoietically expressed homeobox)
- HCN2 (hyperpolarization activated cyclic nucleotide gated potassium and sodium channel 2)
- PRR16 (proline rich 16)
- LMF2 (lipase maturation factor 2)
- RETREG2 (reticulophagy regulator family member 2)
- ASB1 (ankyrin repeat and SOCS box containing 1)
- LSR (lipolysis stimulated lipoprotein receptor)
- CCDC15 (coiled-coil domain containing 15)
- DHRS2 (dehydrogenase/reductase 2)
- CALM1 (calmodulin 1)
- ANO3 (anoctamin 3)
- GPATCH3 (G-patch domain containing 3)
- CEP57 (centrosomal protein 57)
- HESX1 (HESX homeobox 1)
- GABRR2 (gamma-aminobutyric acid type A receptor subunit rho2)
- HGF (hepatocyte growth factor)
- GTF2A1 (general transcription factor IIA subunit 1)
- CTRB2 (chymotrypsinogen B2)
- ATP5MJ (ATP synthase membrane subunit j)
- DAXX (death domain associated protein)
- TIPARP (TCDD inducible poly(ADP-ribose) polymerase)
- ECEL1 (endothelin converting enzyme like 1)
- PMS2P3 (PMS1 homolog 2, mismatch repair system component pseudogene 3)
- TRIM13 (tripartite motif containing 13)
- FZD2 (frizzled class receptor 2)
- CCL5 (C-C motif chemokine ligand 5)
- BMAL1 (basic helix-loop-helix ARNT like 1)
- DIDO1 (death inducer-obliterator 1)
- DNAJB4 (DnaJ heat shock protein family (Hsp40) member B4)
- IPO7 (importin 7)
- BLOC1S1 (biogenesis of lysosomal organelles complex 1 subunit 1)
- ANK2 (ankyrin 2)
- CRYGC (crystallin gamma C)
- B4GALT7 (beta-1,4-galactosyltransferase 7)
- OGT (O-linked N-acetylglucosamine (GlcNAc) transferase)
- LARP1 (La ribonucleoprotein 1, translational regulator)
- EP300 (EP300 lysine acetyltransferase)
- BCLAF1 (BCL2 associated transcription factor 1)
- CD81 (CD81 molecule)
- TRIM38 (tripartite motif containing 38)
- F11R (F11 receptor)
- CENPM (centromere protein M)
